Set: CPC019 VCAP 24H-BRD-A54077041-10.0
Species: Homo sapiens
Database: Enrichr library LINCS L1000 Chem Pert
Set type: genes differentially expressed after treatment with a drug or compound
Resource: https://clue.io/

Up-regulated or higher (14):
GNL3L, JMJD7, GRB7, BBS9, ARHGAP19, CDV3, MSX1, MDN1, AKT1, CDKN2D, ARHGAP22, SLC25A13, CDK1, NUBP2

Down-regulated or lower (11):
AFF1, AVEN, BCAN, CA12, CD84, CENPS, DLEC1, DSG2, DYRK1B, HMBS, IGFBP1
